Organism: Homo sapiens
Source: Enrichr library LINCS L1000 Chem Pert
Set type: genes differentially expressed after treatment with a drug or compound
Resource: https://clue.io/

Up-regulated or higher (17):
APOE CD69 CHI3L1 COBLL1 CYB5A EPHX1 PCP4 PEX11A PTGS1 S100A7 S100A8 SCD SLC37A4 SPINK2 STOM TFAP2B TOX

Down-regulated or lower (50):
- ANXA2 (annexin A2)
- ANXA5 (annexin A5)
- CCND1 (cyclin D1)
- CD36 (CD36 molecule (CD36 blood group))
- CD55 (CD55 molecule (Cromer blood group))
- COL9A3 (collagen type IX alpha 3 chain)
- CRIP1 (cysteine rich protein 1)
- CXCL8 (C-X-C motif chemokine ligand 8)
- DUSP6 (dual specificity phosphatase 6)
- EGR3 (early growth response 3)
- EMP1 (epithelial membrane protein 1)
- EPHA2 (EPH receptor A2)
- FABP4 (fatty acid binding protein 4)
- FOSL1 (FOS like 1, AP-1 transcription factor subunit)
- GASK1B (golgi associated kinase 1B)
- GPX2 (glutathione peroxidase 2)
- GREM1 (gremlin 1, DAN family BMP antagonist)
- HBEGF (heparin binding EGF like growth factor)
- HMGA1 (high mobility group AT-hook 1)
- IER3 (immediate early response 3)
- IGHM (immunoglobulin heavy constant mu)
- IGL (immunoglobulin lambda locus)
- IGLV3-19 (immunoglobulin lambda variable 3-19)
- KCTD12 (potassium channel tetramerization domain containing 12)
- KLF4 (KLF transcription factor 4)
- KLF6 (KLF transcription factor 6)
- LAMC2 (laminin subunit gamma 2)
- LMNA (lamin A/C)
- MAB21L2 (mab-21 like 2)
- MX2 (MX dynamin like GTPase 2)
- MYC (MYC proto-oncogene, bHLH transcription factor)
- NES (nestin)
- PHLDA1 (pleckstrin homology like domain family A member 1)
- PHLDA2 (pleckstrin homology like domain family A member 2)
- PLAT (plasminogen activator, tissue type)
- POSTN (periostin)
- PRKCH (protein kinase C eta)
- PRR7 (proline rich 7, synaptic)
- RPS4Y1 (ribosomal protein S4 Y-linked 1)
- S100P (S100 calcium binding protein P)
- SDC4 (syndecan 4)
- STX1A (syntaxin 1A)
- TCN1 (transcobalamin 1)
- TFF1 (trefoil factor 1)
- TFF3 (trefoil factor 3)
- THAP11 (THAP domain containing 11)
- THBS1 (thrombospondin 1)
- TLR4 (toll like receptor 4)
- TM4SF1 (transmembrane 4 L six family member 1)
- TNFRSF21 (TNF receptor superfamily member 21)

Gene list: LJP005 HS578T 3H-trametinib-0.12
